Gene list: LJP005 MCF7 24H-BYL719-10
Species: Homo sapiens
Database: Enrichr library LINCS L1000 Chem Pert
Set type: genes differentially expressed after treatment with a drug or compound
Resource: https://clue.io/

Up-regulated or higher (115):
- KDM5B (lysine demethylase 5B)
- STC2 (stanniocalcin 2)
- BTG1 (BTG anti-proliferation factor 1)
- WASHC4 (WASH complex subunit 4)
- NPIPA1 (nuclear pore complex interacting protein family member A1)
- COLEC12 (collectin subfamily member 12)
- PCMTD2 (protein-L-isoaspartate (D-aspartate) O-methyltransferase domain containing 2)
- VPS28 (VPS28 subunit of ESCRT-I)
- TBX3 (T-box transcription factor 3)
- SAT1 (spermidine/spermine N1-acetyltransferase 1)
- MARCKSL1 (MARCKS like 1)
- ANKRD36B (ankyrin repeat domain 36B)
- CREBL2 (cAMP responsive element binding protein like 2)
- DUSP1 (dual specificity phosphatase 1)
- LXN (latexin)
- CDH11 (cadherin 11)
- CCNB1IP1 (cyclin B1 interacting protein 1)
- CITED2 (Cbp/p300 interacting transactivator with ED-rich tail 2)
- FXYD3 (FXYD domain containing ion transport regulator 3)
- LOC728855
- LETMD1 (LETM1 domain containing 1)
- ESR1 (estrogen receptor 1)
- SGK1 (serum/glucocorticoid regulated kinase 1)
- RBM47 (RNA binding motif protein 47)
- DDIT4 (DNA damage inducible transcript 4)
- ZNF91 (zinc finger protein 91)
- HBP1 (HMG-box transcription factor 1)
- TPP1 (tripeptidyl peptidase 1)
- CALCOCO1 (calcium binding and coiled-coil domain 1)
- HSD17B11 (hydroxysteroid 17-beta dehydrogenase 11)
- IRS2 (insulin receptor substrate 2)
- H2BC5 (H2B clustered histone 5)
- CCNG2 (cyclin G2)
- MYC (MYC proto-oncogene, bHLH transcription factor)
- CD24 (CD24 molecule)
- PILRB (paired immunoglobin like type 2 receptor beta)
- TSC22D3 (TSC22 domain family member 3)
- GCC2 (GRIP and coiled-coil domain containing 2)
- CLDN3 (claudin 3)
- ZHX2 (zinc fingers and homeoboxes 2)
- FOS (Fos proto-oncogene, AP-1 transcription factor subunit)
- FOXN3 (forkhead box N3)
- CD44 (CD44 molecule (IN blood group))
- NDRG1 (N-myc downstream regulated 1)
- CRISP3 (cysteine rich secretory protein 3)
- DNAJC12 (DnaJ heat shock protein family (Hsp40) member C12)
- SPATA20 (spermatogenesis associated 20)
- EFNA1 (ephrin A1)
- HNMT (histamine N-methyltransferase)
- H2AC6 (H2A clustered histone 6)
- MVP (major vault protein)
- MARCHF8 (membrane associated ring-CH-type finger 8)
- HLA-E (major histocompatibility complex, class I, E)
- PLK2 (polo like kinase 2)
- RPL31 (ribosomal protein L31)
- YPEL5 (yippee like 5)
- ACSM3 (acyl-CoA synthetase medium chain family member 3)
- AQP3 (aquaporin 3 (Gill blood group))
- PAN2 (poly(A) specific ribonuclease subunit PAN2)
- SLC35E2B (solute carrier family 35 member E2B)
- UGCG (UDP-glucose ceramide glucosyltransferase)
- WDR45 (WD repeat domain 45)
- HES1 (hes family bHLH transcription factor 1)
- GADD45B (growth arrest and DNA damage inducible beta)
- HECA (HECA ribonucleoprotein granule regulator)
- H2AC25 (H2A clustered histone 25)
- N4BP2L1 (NEDD4 binding protein 2 like 1)
- GADD45A (growth arrest and DNA damage inducible alpha)
- RNMT (RNA guanine-7 methyltransferase)
- CBLB (Cbl proto-oncogene B)
- SERPINF1 (serpin family F member 1)
- DEPP1 (DEPP autophagy regulator 1)
- GLUL (glutamate-ammonia ligase)
- IGFBP3 (insulin like growth factor binding protein 3)
- CXCR4 (C-X-C motif chemokine receptor 4)
- LAMP2 (lysosome associated membrane protein 2)
- MBTPS1 (membrane bound transcription factor peptidase, site 1)
- CTDSP2 (CTD small phosphatase 2)
- CAMLG (calcium modulating ligand)
- NOP53 (NOP53 ribosome biogenesis factor)
- HMOX1 (heme oxygenase 1)
- MARCKS (myristoylated alanine rich protein kinase C substrate)
- MKRN1 (makorin ring finger protein 1)
- PRKAR2B (protein kinase cAMP-dependent type II regulatory subunit beta)
- IGF1R (insulin like growth factor 1 receptor)
- NRIP1 (nuclear receptor interacting protein 1)
- EIF4B (eukaryotic translation initiation factor 4B)
- TNFSF10 (TNF superfamily member 10)
- PNRC1 (proline rich nuclear receptor coactivator 1)
- WASL (WASP like actin nucleation promoting factor)
- SH3BGRL (SH3 domain binding glutamate rich protein like)
- CCNG1 (cyclin G1)
- RALGDS (ral guanine nucleotide dissociation stimulator)
- POLR1D (RNA polymerase I and III subunit D)
- MXI1 (MAX interactor 1, dimerization protein)
- KDM3A (lysine demethylase 3A)
- SDCBP (syndecan binding protein)
- CD55 (CD55 molecule (Cromer blood group))
- PKD1P1 (polycystin 1, transient receptor potential channel interacting pseudogene 1)
- FOXO4 (forkhead box O4)
- RPL15 (ribosomal protein L15)
- NUPR1 (nuclear protein 1, transcriptional regulator)
- ERBB3 (erb-b2 receptor tyrosine kinase 3)
- MMP7 (matrix metallopeptidase 7)
- IGBP1 (immunoglobulin binding protein 1)
- CCDC28A (coiled-coil domain containing 28A)
- MAFB (MAF bZIP transcription factor B)
- CEP68 (centrosomal protein 68)
- MINDY1 (MINDY lysine 48 deubiquitinase 1)
- SNHG32 (small nucleolar RNA host gene 32)
- MYB (MYB proto-oncogene, transcription factor)
- GPNMB (glycoprotein nmb)
- RPS4Y1 (ribosomal protein S4 Y-linked 1)
- DUSP5 (dual specificity phosphatase 5)
- SOCS2 (suppressor of cytokine signaling 2)

Down-regulated or lower (58):
- ACAT2 (acetyl-CoA acetyltransferase 2)
- ADAM9 (ADAM metallopeptidase domain 9)
- ADISSP (adipose secreted signaling protein)
- ASF1B (anti-silencing function 1B histone chaperone)
- C1orf116 (chromosome 1 open reading frame 116)
- CCND3 (cyclin D3)
- CDC25A (cell division cycle 25A)
- CDC6 (cell division cycle 6)
- CFH (complement factor H)
- CHORDC1 (cysteine and histidine rich domain containing 1)
- CSE1L (chromosome segregation 1 like)
- CX3CR1 (C-X3-C motif chemokine receptor 1)
- DHCR7 (7-dehydrocholesterol reductase)
- DKK1 (dickkopf Wnt signaling pathway inhibitor 1)
- EBP (EBP cholestenol delta-isomerase)
- ENO1 (enolase 1)
- EREG (epiregulin)
- FABP5 (fatty acid binding protein 5)
- FAH (fumarylacetoacetate hydrolase)
- FASN (fatty acid synthase)
- FEN1 (flap structure-specific endonuclease 1)
- FLRT3 (fibronectin leucine rich transmembrane protein 3)
- GALE (UDP-galactose-4-epimerase)
- GALNT2 (polypeptide N-acetylgalactosaminyltransferase 2)
- GINS1 (GINS complex subunit 1)
- GINS2 (GINS complex subunit 2)
- HOXC10 (homeobox C10)
- HSPA14 (heat shock protein family A (Hsp70) member 14)
- ITM2A (integral membrane protein 2A)
- JAG1 (jagged canonical Notch ligand 1)
- KLC1 (kinesin light chain 1)
- KRT7 (keratin 7)
- LAGE3 (L antigen family member 3)
- MCM10 (minichromosome maintenance 10 replication initiation factor)
- ME1 (malic enzyme 1)
- MRTO4 (MRT4 homolog, ribosome maturation factor)
- NME1 (NME/NM23 nucleoside diphosphate kinase 1)
- NQO1 (NAD(P)H quinone dehydrogenase 1)
- ODC1 (ornithine decarboxylase 1)
- PGC (progastricsin)
- PLK1 (polo like kinase 1)
- PTGDS (prostaglandin D2 synthase)
- RELN (reelin)
- S100A8 (S100 calcium binding protein A8)
- SAC3D1 (SAC3 domain containing 1)
- SDF2L1 (stromal cell derived factor 2 like 1)
- SFN (stratifin)
- SLPI (secretory leukocyte peptidase inhibitor)
- SNRNP25 (small nuclear ribonucleoprotein U11/U12 subunit 25)
- SRM (spermidine synthase)
- SSR1 (signal sequence receptor subunit 1)
- STRA13
- SYNCRIP (synaptotagmin binding cytoplasmic RNA interacting protein)
- TFRC (transferrin receptor)
- TMEM47 (transmembrane protein 47)
- TUBA4A (tubulin alpha 4a)
- TUBG1 (tubulin gamma 1)
- UCHL3 (ubiquitin C-terminal hydrolase L3)
